Gene set: BRD-K87904882_chelerythrine chloride_MCF7_24_h_10_um
Species: Homo sapiens
Database: Harmonizome dataset LINCS L1000 CMAP Signatures of Differentially Expressed Genes for Small Molecules
Set type: small molecule perturbation
Association: gene-small molecule associations by differential expression of gene following small molecule perturbation
Measurement: gene expression by L1000 assay

Increased expression (92):
ALDH3A2, KLK10, CTSB, SDC4, SPINT2, SERPINB5, KLF5, CRISPLD2, PHGDH, SFN, EPB41L3, VAT1, PPL, CYP1A1, CALB1, KRT6A, AKAP11, TNFAIP2, PLAU, PALLD, WARS1, NFIL3, GSTP1, IL1R1, PLSCR3,
KRT14, CAMK2N1, WFDC2, S100A2, CST6, PERP, DSC2, FRY, TACSTD2, SOX9, CD55, NDRG1, SLC7A7, CDC50B, QPCT, SNAI2, RAP1GAP, DDIT4, STC2, TSC22D3, AQP3, ALDH1A1, CFD, FN1, KRT7,
1060P11.3, SLC38A1, TRIM16, KRT6B, MBNL2, NUPR1, TFAP2A, SOX4, NFKBIA, PDZK1IP1, DUSP4, ASNS, CBS, CSTA, PYGB, KRT5, H2AC6, NEAT1, EHF, KRT17, MAPT, TSKU, ARHGEF2, TXNRD1, IL32,
EIF4EBP1, S100P, FTH1, EIF4G1, LCN2, SLC7A11, CDH1, PCK2, PSAT1, CDKN1A, SQSTM1, SVIL, RAB25, ACAA1, CYP1B1, AKR1B10, HMOX1

Decreased expression (31):
RRM2, LDHB, STMN1, EREG, EPS8, CDH2, PXMP2, PLK1, POLE2, RBP1, ADIRF, LMO2, ISOC1, TIMP3, OXTR, JMJD6, RFC5, PDLIM1, FEN1, RFC2, RGS4, HEBP1, EPHA3, RGS1, SUZ12,
TCEAL9, POSTN, AGT, TMEM158, GINS2, CSRP2
